Organism: Mus musculus
Source: Enrichr library RNAseq Automatic GEO Signatures Mouse
Set type: genes differentially expressed between conditions of a GEO RNA-seq study

Up-regulated or higher (250):
2310022A10Rik, Abcc1, Abr, Acot7, Actn1, Acvrl1, Adam17, Adam8, Adap2, Adgrl2, Akr1b8, Alas1, Alcam, Aldoc, Mak, Amz1, Ankrd28, Anpep, Antxr2, Anxa4, Anxa5, Aopep, Aph1c, Apobec1, Por,
Arhgap19, Arhgap10, Arhgap22, Arl11, Arl4c, Asns, Atf3, Atf5, Atp6v1a, Atp6v1c1, B3gnt8, Basp1, Bhlhe41, Ca13, Cadm1, Cat, Cd28, Cd300c2, Cd63, Cd72, Cd83, Cdk18, Cep170b, Cipc, Clec12a,
Clec4a1, Clec4a2, Col18a1, Creb5, Creg1, Csf2rb2, Cstb, Ctsb, Ctsk, Ctsl, Cttnbp2nl, Cxcl16, Cxcr4, Ahrr, Dlg4, Dmxl2, Dnase1l1, Dtnbp1, Dtx3, Dusp4, Efhd2, Emb, Enc1, Esd, Fads1,
Fcrl1, Fgf11, Flvcr1, Fnip2, Foxred2, Fth1, Ftl1, Gabarapl1, Gas2l3, Gas6, Gclm, Gcnt1, Gdpd1, Ggta1, Gla, Glipr1, Gna12, Gng2, Got1, Gpnmb, Gpr137b, Gpr141, Gsn, Gstm1, H1f2,
Havcr2, Hmga1, Hpgd, Hpgds, Il7r, Inf2, Ipo13, Itga5, Itgal, Itgb5, Kcnj10, Kif3a, Kif3c, Klc4, Lgals1, Lgals3, Lhfpl2, Lipa, Lmna, Lrp12, Lst1, Ly9, Lyzl4, Map3k12, Mapk3,
Mefv, Mfsd11, Mfsd12, Mgat5, Mmp12, Mmp14, Ms4a4a, Ms4a7, Mthfd2, Nceh1, Ndrg1, Nek6, Nfatc2, Nfe2l2, Nhsl3, Niban1, Nol4l, Npc1, Nr1h3, Nrp2, Olfm1, Olfml3, Ophn1, Osbpl3, Osbpl8,
Otulinl, Oxct1, P2ry6, Pacc1, Pdgfb, Pdp1, Pdxk, Pdzk1ip1, Pea15a, Pik3ap1, Pld3, Plekho1, Plp2, Plxdc1, Plxna1, Plxnc1, Pparg, Prdm1, Prdx1, Prnp, Procr, Prxl2a, Ptms, Rab3il1, Ralgds,
Rap2a, Rasa4, Rcbtb2, Retreg1, Rnase4, Rnf128, Rnf149, Rnf150, Rnf180, Rtl5, S1pr2, Sdc1, Sema4d, Sh3bgrl2, Sh3pxd2b, Sirpa, Sirpb1a, Skil, Slamf7, Slc11a2, Slc23a2, Slc26a11, Slc27a1, Slc2a1, Slc37a2,
Slc3a2, Slc40a1, Slc46a3, Slc48a1, Slc6a8, Slc8a1, Slc9a9, Slco4a1, Smox, Soat1, Sorl1, Specc1, Speg, Src, Srxn1, Stap1, Stxbp5, Sulf2, Syngr1, Syt11, Tanc2, Tbc1d9, Tfrc, Tgfbr1, Tgif1,
Tgm2, Tmem65, Tnfrsf1b, Tnip1, Tnip3, Tns3, Trem2, Trp53inp2, Trpv2, Ttyh2, Txnrd1, Uap1l1, Ugt1a6a, Vat1, Vegfa, Vim, Vipas39, Vwf, Wdr91, Wwp1, Xylt2, Ywhah, Zfand2a, Zfp516, Zfyve28

Down-regulated or lower (250):
9130008F23Rik, Abca9, Acaca, Acly, Acy1, Add3, Adgb, Adgre4, Adgre5, Afap1l1, Agtrap, AI467606, Alox15, Alox5, Ank, Ankrd33b, Anxa3, Apoc1, Aqp9, Arg1, Arhgap29, Arhgef3, Armc2, Arsg, Bank1,
Bcl2a1b, Bhlhe40, C1qa, C1rl, C3, C4b, Calml4, Ccl24, Ccl6, Ccm2l, Ccr1, Cd177, Cd209a, Cd209b, Cd244a, Cd24a, Cd300lg, Cd38, Cd40, Cd79b, Ceacam1, Cfb, Cfh, Cfp, Clstn1,
Cmah, Cmklr1, Crip1, Cryl1, Cyp2ab1, Dab2ip, Dapp1, Dennd4a, Dmpk, Dnah12, Dusp6, Ecm1, Ednrb, Efnb2, Ehd1, Lbp, Elovl5, Emilin1, Emilin2, Engase, Epas1, Eps8, Espl1, Etv1, Evi5,
F10, F13a1, F5, Fabp7, Fam171a1, Fam43a, Fam78b, Fcna, Fgfr1, Flnb, Fut8, Fzd1, Fzd4, Garnl3, Gata6, Gimap6, Gna15, Gpr35, Gprc5b, Grap, Grk6, Gvin3, Gypc, H2-DMb2, H2-Ob,
Hal, Hdac9, Hdc, Hopx, Hspa12a, Htra3, I830077J02Rik, Icam2, Ifitm6, Ighd, Ighm, Igkc, Igkv1-110, Igkv14-126, Igkv4-91, Iglc3, Irag1, Irf2, Irf4, Itga6, Itgam, Itgb7, Itsn1, Jam2, Jup,
Kank2, Kbtbd11, Khk, Kifc3, Klf10, Klf2, Klf3, Klhl6, Krt80, Lbr, Lcp2, Lifr, Lrg1, Ltbp1, Ltc4s, Lyve1, Lyz1, Man2a1, Man2b1, Map3k15, Marco, Mcemp1, Ms4a1, Ms4a8a, Mst1r,
Mtus1, Mzb1, Naip1, Naip5, Nedd9, Nfe2, Nfix, Nherf2, Nhsl2, Nod1, Myc, Nrip1, Nt5e, Nupr1, Padi4, Palm, Pdcd4, Pde2a, Pdia5, Pdlim1, Pf4, Pi16, Pilra, Pilrb1, Pilrb2,
Plac8, Plek, Plod3, Plppr3, Plxdc2, Pml, Pou2af1, Ppp1r26, Prg4, Pros1, Ptger4, Ptgfrn, Ptgis, Ptgs1, Ptk2, Ptp4a3, Pygl, Rab27a, Rap1gap2, Rarg, Rasgrp2, Rasgrp3, Rbpms, Ripor2, Rnf141,
Rp1, Rpn2, Rras2, S1pr1, S1pr5, Saa3, Samsn1, Scarf2, Scn1b, Sdc3, Selenbp1, Sell, Selp, Sla, Serpinb10, Serpinb1a, Serpinb8, Slc22a17, Gda, Slc49a3, Slc7a2, Slfn4, Slpi, Smad3, Socs3,
Sorbs3, Srgn, Ssh2, St3gal4, St8sia6, Stat4, Sult1a1, Tagln2, Tcim, Tcn2, Tent5a, Tex14, Tgfb2, Tha1, Tiam2, Timd4, Timp2, Tox2, Trf, Trpm2, Uap1, Vmn2r26, Vsig4, Wfdc17, Wnt2

Gene set: Marrow Derived Macrophage Peritoneal GSE104920 1
Study: GSE104920
